Organism: Homo sapiens
Source: Harmonizome dataset LINCS L1000 CMAP Signatures of Differentially Expressed Genes for Small Molecules
Set type: small molecule perturbation
Association: gene-small molecule associations by differential expression of gene following small molecule perturbation
Measurement: gene expression by L1000 assay

Increased expression (50):
1060P11.3, ADO, ARHGAP6, ATP1B1, BCL10, BHLHE41, CAST, CD9, CDC42EP3, CDKN1A, COL4A5, CTBP2, DENND2D, DUSP4, EHF, F2RL1, FAS, FLRT3, FOSL1, GADD45A, GATA6, GBP1, IFI44L, INPP1, INSM1,
ISG15, LHX2, LRP10, MIR22HG, MLF1, MMP7, MYO6, NEBL, PBX3, PERP, PHLDA2, PRKACB, PRNP, RAB38, RNF11, SMAD3, SOX9, TACSTD2, TENT5A, TFF1, TMEM45A, TPBG, TUFT1, UTP14A, YWHAB

Decreased expression (78):
- APOA2 (apolipoprotein A2)
- POLE2 (DNA polymerase epsilon 2, accessory subunit)
- FGB (fibrinogen beta chain)
- ORM1 (orosomucoid 1)
- APOC3 (apolipoprotein C3)
- LOC100505650
- UCP2 (uncoupling protein 2)
- AHSG (alpha 2-HS glycoprotein)
- PCK1 (phosphoenolpyruvate carboxykinase 1)
- EZH2 (enhancer of zeste 2 polycomb repressive complex 2 subunit)
- RBP4 (retinol binding protein 4)
- CA12 (carbonic anhydrase 12)
- NAMPT (nicotinamide phosphoribosyltransferase)
- AKR1C1 (aldo-keto reductase family 1 member C1)
- PDE4B (phosphodiesterase 4B)
- PAH (phenylalanine hydroxylase)
- TAGLN (transgelin)
- CTSH (cathepsin H)
- STMN1 (stathmin 1)
- HMGA2 (high mobility group AT-hook 2)
- CEBPA (CCAAT enhancer binding protein alpha)
- HACD2 (3-hydroxyacyl-CoA dehydratase 2)
- IGHM (immunoglobulin heavy constant mu)
- BEX1 (brain expressed X-linked 1)
- FABP1 (fatty acid binding protein 1)
- FTH1 (ferritin heavy chain 1)
- CHEK2 (checkpoint kinase 2)
- C1S (complement C1s)
- IMPA2 (inositol monophosphatase 2)
- JCHAIN (joining chain of multimeric IgA and IgM)
- POU2AF1 (POU class 2 homeobox associating factor 1)
- HILPDA (hypoxia inducible lipid droplet associated)
- EBP (EBP cholestenol delta-isomerase)
- MCM5 (minichromosome maintenance complex component 5)
- TOP2A (DNA topoisomerase II alpha)
- ABCC5 (ATP binding cassette subfamily C member 5)
- ERBB2 (erb-b2 receptor tyrosine kinase 2)
- PLCXD1 (phosphatidylinositol specific phospholipase C X domain containing 1)
- CDC6 (cell division cycle 6)
- ST6GAL1 (ST6 beta-galactoside alpha-2,6-sialyltransferase 1)
- SCD (stearoyl-CoA desaturase)
- VCAN (versican)
- ADI1 (acireductone dioxygenase 1)
- TSPAN7 (tetraspanin 7)
- IGFBP5 (insulin like growth factor binding protein 5)
- PSIP1 (PC4 and SRSF1 interacting protein 1)
- AGT (angiotensinogen)
- CRLF1 (cytokine receptor like factor 1)
- RRM2 (ribonucleotide reductase regulatory subunit M2)
- FGG (fibrinogen gamma chain)
- APOH (apolipoprotein H)
- CDC25B (cell division cycle 25B)
- MAN1A1 (mannosidase alpha class 1A member 1)
- TCF4 (transcription factor 4)
- SORL1 (sortilin related receptor 1)
- CDKN3 (cyclin dependent kinase inhibitor 3)
- HOXC10 (homeobox C10)
- IARS2 (isoleucyl-tRNA synthetase 2, mitochondrial)
- IL1R2 (interleukin 1 receptor type 2)
- DHRS2 (dehydrogenase/reductase 2)
- APOB (apolipoprotein B)
- SERPINA1 (serpin family A member 1)
- AKR1C3 (aldo-keto reductase family 1 member C3)
- ID1 (inhibitor of DNA binding 1)
- CCNA2 (cyclin A2)
- AKR1C2 (aldo-keto reductase family 1 member C2)
- PROM1 (prominin 1)
- MELK (maternal embryonic leucine zipper kinase)
- GSTA1 (glutathione S-transferase alpha 1)
- THY1 (Thy-1 cell surface antigen)
- AFP (alpha fetoprotein)
- CXCL12 (C-X-C motif chemokine ligand 12)
- FGA (fibrinogen alpha chain)
- MET (MET proto-oncogene, receptor tyrosine kinase)
- XBP1 (X-box binding protein 1)
- DMD (dystrophin)
- TF (transferrin)
- RUBCNL (rubicon like autophagy enhancer)

Gene list: BRD-K43389698_BMS-387032_HEPG2_24_h_1.11_um
